Gene list: Phosphatase Ppp1R11 Treg-Mediated Tcr GSE124757 1
Species: Homo sapiens
Database: Enrichr library RNAseq Automatic GEO Signatures Human
Study: GSE124757
Set type: genes differentially expressed between conditions of a GEO RNA-seq study

Up-regulated or higher (250):
AAAS, AC006449.1, AC006449.2, AC006486.9, AC129492.1, ACADM, ACMSD, ACO2, AGRN, AIFM1, AIG1, AKR1B15, ANAPC4, AP000275.65, APEX2, ARMH1, ARV1, ARVCF, ASAH2, ASPSCR1, ATPAF1, ATRIP, BIK, C6orf47, C8orf44-SGK3,
CACNA1H, CASTOR2, CBR4, CCDC122, CCDC142, CCDC169, CCDC90B, CD72, CENPBD1P, CEP164, CFAP92, CH507-9B2.1, CH507-9B2.3, CLC, CLNS1A, CMTR1, COPS8, COQ4, COQ5, COQ9, CPNE1, CPNE8, CTC-260F20.3, CTD-2192J16.17, CTD-3092A11.1,
CYSLTR1, DHPS, DMAC1, DNAH1, DNAJC25-GNG10, DOCK3, DRC3, DROSHA, DTNBP1, ECI2, EEFSEC, EIF3CL, ENOSF1, ENTHD1, EOLA1, ERI2, FAAH, FAM131A, FAM234A, FAN1, FASTK, FBXW8, FBXW9, FKBP3, GANC,
GATA2, GCSHP5, GMPPA, GNB1L, GPAA1, GPHN, GPR55, GUSBP1, H2AC18, HACL1, HADHB, HDDC2, HDHD2, HDLBP, HERC1, HGSNAT, HMGB1P5, HS3ST3A1, IAH1, IBTK, IFT74, INSL3, INTS15, ISY1-RAB43, ITFG1,
IZUMO4, JRKL, KCNJ14, KLHL23, LMAN2L, LRBA, LRRC37A17P, LSM14B, MAN2C1, MAPDA, MAPK11, MCF2L2, MCTS2, MED24, MIPEP, MMP15, MMS19, MORN2, MRC2, MT2A, MTIF2, MTND1P23, MUS81, NBAS, NBEAL2,
NDUFA8, NEK4, NELL2, NEMP2, NFS1, NFX1, NGLY1, NHLRC3, NIBAN1, NIT1, NME6, NPIPB9, NSFP1, NUCB1, OAS2, OCRL, PARVB, PEX10, PIGO, PIGQ, PLAAT4, PMS2P7, POLA1, POMGNT1, PPAN-P2RY11,
PPCS, PPIP5K1, PPM1M, PPP1R21, PRSS53, PSMC3IP, RBCK1, RNASEH2B, RP11-111K18.1, RP11-175B9.3, RP11-212D19.4, RP11-266L9.4, RP11-468E2.1, RP11-500M8.7, RP11-777B9.5, RP11-849F2.7, RP11-872D17.8, RP3-449O17.1, RP4-539M6.19, RPS3AP5, RSPH3, RTEL1-TNFRSF6B, RUSF1, RXRB, SACK1H,
SBF2, SCYL1, SEC22C, SELENOH, SETD3, SIGLEC16, SIGMAR1, SLC16A13, SLC25A15, SLC33A2, SLC9A4, SMARCB1, SMG1P7, SMIM11B, SMIM3, SNRNP200, SPDYE15, SPECC1L-ADORA2A, SPPL2B, SRR, SSBP4, STOML1, STYXL1, SUGT1P3, TAS2R4,
TBC1D3B, TCEA1P2, TCHP, TFR2, TIMMDC1, TMEM117, TMEM147, TNFSF13, TNS4, TRAPPC11, TRAV39, TTL, TUBGCP5, TVP23A, TXNRD2, TYK2, UBAP1L, UBE2Q1, UCKL1, UQCC2, UQCRC1, UQCRFS1P1, USP11, USP19, USP21,
USP27X, USP40, VIM, VPS13D, VPS25, VPS29, VPS39, WASH4P, WDR24, WDR70, WDR90, ZBTB12, ZBTB48, ZFPM2, ZNF324B, ZNF470, ZNF48, ZNF558, ZNF594, ZNF610, ZNF737, ZNF74, ZNF768, ZNF777, ZNF787

Down-regulated or lower (250):
DBF4, RP5-1187M17.10, ANKRD19P, CTC-559E9.6, EYA1, N4BP2, GABARAPL1, FYCO1, HRH4, DEPTOR, RAB33A, NPIPB15, ZC3H11D, ZNF20, SAMD8, HMG20A, SERHL2, ZBTB6, ZNF57, ELL, AC010547.9, NF2, RP11-435I10.4, CROT, AAGAB,
AC073333.1, AC011330.5, ATXN1L, ARK2N, IL7R, RP11-474G23.1, ZNF573, GOLT1B, GOLGA7, CHIC1, HSD17B7P2, FHIP1A, ZBTB10, RP11-123K3.4, FICD, GRPEL2, PFN1P2, RP11-176H8.1, RAB30, EID3, DAZAP2, WDR20, PER3, SLC71A3P, SDF2,
EXOC8, REC8, ABHD12B, SREBF2, RP11-55J15.2, CNOT4, KLF11, KBTBD6, GSK3B, GLUL, ZNF773, SERINC1, CABYR, CPN2, STARD4, GINS1, TRAPPC3L, POLR2J2, RICTOR, RORA, RP11-62J1.3, TRIM59, ZBED5, TMEM245, POLE2,
ARHGAP29, RGMB, MMAB, IGF1R, IKZF1, ISCA1, ZNF217, ZNF33A, ZNF709, RP11-468E2.2, NBEAL1, SGMS1, RNF39, YOD1, ZXDA, MDM2, ABHD1, TRMT9B, HES6, DSEL, KIF9, SLAIN2, ARHGAP26, OSER1, CDC42EP3,
NAPA, TAPT1, KAT7, SIAH1, RAB12, ZNF736, RP11-34P13.15, NDUFAF6, ZNF587, PLS1, RP11-274B21.12, KLHL21, FASTKD5, PM20D1, ZXDB, AC006509.7, SBDS, PLCXD2, MAP3K13, PCGF3, AMT, PHOSPHO2, CFL1P1, AP1S2, PPP1R11,
GJB6, RBM14-RBM4, ARL6IP5, GZF1, KDM2A, H4C8, EIF4BP6, PLGLB1, ZNF484, EBP, RAB11FIP2, BSDC1, ERO1A, MBNL1, RPL32P3, PEX2, USP6, CCDC157, FGD6, DST, ZNF296, DHDH, FNIP2, TBC1D15, RP11-196G11.1,
RAB5A, EXO1, NIN, H2BC18, KDM4B, ANKRD18EP, LNX1, PBX3, SS18L2, ZNF383, ERRFI1, PRKCH, KIR3DL2, MRPL44, INTS6L, GPR18, F2RL3, TRIM74, MTX3, PPP1R16B, CNST, RNF103, HMGB1P3, NACC2, BCL10,
MXD1, RBPMS, YIPF1, RP4-583P15.15, CD28, UBXN7, LIPG, TP53INP1, ATG12, GPR65, RP11-767N6.2, LCOR, PTPN4, SLC6A6, ROCK2, ABHD13, TP53TG5, SPDYE10, SOX7, HNRNPA3P6, PDHB, FEM1C, BPGM, EAF1, SLC2A6,
RP11-298I3.5, RBM48, NDE1, FAXDC2, PDXDC2P, MPV17L2, ZNF675, MICOS10-NBL1, ZNF35, RP11-15H20.8, NT5C3A, CEP126, ERG28, PIGS, FOXK1, TMEM184B, CSGALNACT2, DCAF16, PDCL, FOXN2, FOXJ3, LILRB3, KLHL24, TRIM7, SLC16A10,
HBP1, SMIM11, UBE2H, SLC7A6, GRAP2, BBS10, ZMAT3, SBDSP1, DENND1B, PGM3, IKZF5, PPP1R3D, CTDSPL2, GATAD2B, TBL1XR1, AMIGO2, PAG1, NEB, P2RY10, ANKRD44, PPP1R12A, STK17B, SIMC1, VPS37B, ALOX12P2
